# GSE109285 Mature-OE-vs-OE 30C Post DT Mm

Organism: Homo sapiens
Source: Enrichr library Diabetes Perturbations GEO 2022
Set type: genes differentially expressed in disease samples or models against controls
Resource: https://appyters.maayanlab.cloud/#/Gene_Expression_T2D_Signatures

Down-regulated or lower (197):
CAPN9, TBX3, CD44, CLPS, DRAM1, CD180, ARHGDIB, HEPACAM, RXRG, CDH20, RNF144B, CXCR4, CYBA, GFRA2, LMO3, VIP, TUBB3, CHAC1, CACNA1I, SYT6, CCR7, FSCN1, HAND2, LST1, FXYD2,
IRF8, DNASE1L3, PHOX2A, FAIM2, P2RY12, NRP2, CTSS, LIPG, AJUBA, CMTM5, ITGB2, P2RY1, CAPN11, MOCOS, DOC2B, PTAFR, CPLX1, FCER1G, CHRNA3, PRSS16, ADAMDEC1, SLC5A7, GFI1, P2RY6, NDRG2,
C1QL2, FXYD3, CYBB, MCOLN2, SCN4B, RTP1, CLEC7A, KCNC2, CORO1A, PILRA, FABP7, S1PR1, ITGAM, VIM, IKZF1, CLEC10A, CNR1, ARHGAP27, LYNX1, KCNA6, CARTPT, EPHA8, B4GALNT1, PLA2G4A, SACK1D,
SNCG, ADM, GPR37L1, GHSR, MCEMP1, KCNJ10, IL10RA, PPY, GAP43, SIGLEC1, ZG16, MYO1F, CPB1, SLC10A4, MSR1, CTRB1, PDLIM4, CSF2RB, SUCNR1, TGM1, SLC18A3, TREML4, TYROBP, ASS1, LANCL3,
ATP2B3, ADAP2, PRPH, TFEC, GAL3ST2, PLAU, TTC36, MPEG1, CD48, SOX10, CHRM2, MREG, COL9A2, SEZ6L, LGALS1, TLR7, MCOLN3, S100A6, APOE, VGF, TAC1, SYCN, PPP1R17, PLD4, SCAND1,
VAV1, NOS1, FABP1, PLA2G1B, ADCYAP1, TOX2, TNFRSF13B, SPNS2, NPY, CD4, ABI3, PTN, SPTBN5, NRSN2, IL22RA2, TMEM255B, EYA4, MARCO, PIRT, ITPRIPL2, PCDH11X, CPNE4, CBLN4, HPGD, CEBPA,
MEF2C, ADAP1, F5, TLR8, NFAM1, REG3A, TINAGL1, CD79A, PIANP, KLK1, THY1, PET117, TSPAN10, HAVCR2, PYGM, RAB6B, RGS1, PRSS3, HOXD3, CSF1R, GCGR, PCDH7, KCNG3, AIF1, DKK3,
P2RX2, GRP, IL2RG, S100A16, NWD2, COLQ, DNAAF3, DYSF, PHOX2B, TBX2, SLC45A3, PTGIR, ERP27, ACP5, S100A1, TIMD4, INPP5D, NEFL, BTK, SPI1, HAVCR1, STMN2

Study: GSE109285
